Perturbed factor: LHX2 (DataSet_03_428)
Organism: Homo sapiens
Source: KnockTF
Method: differential expression after knockdown or knockout of a transcription factor or cofactor; direction is not given

Most changed genes, in the source's order (500):
KCNJ13, SLC1A7, LPAR5, NYX, DSCAML1, USH1C, DCT, TRPM1, MYOC, ACE2, WFIKKN2, KCND2, RGR, FRMPD4, LRP2, TMC3, AMHR2, CTNNA3, SERPINE3, CNGB3, HSD17B2, CDH19, TMEM72, ABCB5, SLC38A11,
RLBP1, RPE65, SFRP5, TYR, A2M, MAG, WFDC1, ASPN, ADAD2, GPR158, TRIM63, FXYD3, BEST1, MYH16, NPNT, SLC6A20, HTR2A, SLC7A10, SLC39A12, PCARE, CYP26A1, CP, AOC3, COL3A1, PCP4,
JPH3, CAPN3, H19, KCNQ1, CHRDL2, NKX6-2, GJD2, TAS2R1, CHRM2, SERPINF2, TRPM3, STEAP1, EMID1, WNK4, IL33, POU5F1B, PI15, GJB1, CXCL14, UPK3A, IGSF21, HSPA6, OR51E2, PTPRZ1, LINC03040,
COL17A1, ADAMTS6, HMGCS2, EPHA3, OASL, FGD5, SERPINB7, MFRP, HS3ST5, EDNRB, ATP6V1C2, ELN, ABCG1, PTGFR, MFAP4, CCR9, CA9, NPAS3, LRRTM2, TMEM117, GPC3, TYRP1, TTR, KLF15, SBSN,
TNC, PLAT, CDH1, KCND3, CIITA, CXCL2, SERPINA3, HMOX1, LGI1, TMPRSS5, SFN, POU3F1, FAM184B, ACTC1, SULF1, LYPD1, KCNQ2, WNT10A, CYP19A1, GPR78, KLK4, ENTPD8, SLC34A3, FABP3, UTS2R,
AOX1, C8orf34, MYCN, SOX8, MYO16, TF, IL1B, NEBL, SEMA5A, ROBO4, ENTPD3, OCA2, ADRA1A, C10orf67, PLP1, KLHL31, MGAT3, IFI44L, GREM2, INHBB, TUBA4A, COL14A1, PIP5K1B, HAND2, CXCL6,
CHRNB4, C5orf46, ADAMTS5, SLC26A7, LTK, HIF3A, CASP1, CYP1A1, ADAMTS19, FAM135B, ISG20, ITLN1, EGFEM1P, CCL18, MXRA5, DHRS9, CTSS, FYB2, PRSS33, GRID2, TMEM176B, NPR3, SPTLC3, FGFBP1, SLC16A8,
ERBB4, TG, MSC, SLC35D3, ACSL5, RAB17, MIR324, MYOM1, NWD1, CXCL5, CYP24A1, PHEX, GABRB2, NKAIN4, FPR1, ELAVL2, PDE4C, SLC6A12, COL9A1, IQSEC3, SOCS1, PKNOX2, HIC1, KIT, RIMS1,
LRRC7, UBE2QL1, POU2F2, AMIGO2, CA14, P2RY6, HLA-DMA, NTNG1, ERMN, EPHA7, ATP10B, ARL14, RSAD2, FRZB, MASP1, CORO2B, BCAS1, CECR2, C22orf31, MIR9-1HG, CLEC4F, SYK, GPR137C, CLDN4, KCNN2,
FOXQ1, UPK3B, SH3RF3, FOXS1, LAMC2, SIGLEC15, PTPRN, INAVA, PDGFRB, PRODH, KCNQ3, PCDHGC5, FAT3, PODN, NCKAP5, LHX1, KCTD8, ALDH3A1, RAPGEF4, MFAP2, IL11, GSX2, TMEM35A, AKAP6, TMEFF2,
NPBWR1, DHRS13, LYPD6B, MT1L, ENOX1, LHX2, OPRD1, MARVELD3, COL9A3, SMPD3, DIRC3, GNG7, DIO3, ELFN1, SORBS2, SLC22A20P, GPM6A, CLDN19, JPH2, S100B, SEMA7A, PITX1, GLT8D2, CD101, CMYA5,
MAP1LC3B2, GAL, EDN2, ST6GALNAC2, ZDHHC8BP, IMMP2L, B3GALT2, NT5E, MRO, LINC02897, KL, MAOB, CHI3L1, PCDHB12, CCDC146, SLC4A5, HR, TCN1, SOX5, DSC1, GLIPR1, ZNF704, TRAF1, BAIAP2L2, PLA1A,
TNFRSF9, OSGIN1, CRYBG1, PLIN4, C6orf163, AFAP1L2, ITPR1, SNCG, DDIT4L, ITIH5, CCDC141, ITGB8, CD79A, VAV3, FBLN7, CARD6, GASK1B, RUNX3, ANO2, ATP2B3, CACNA2D4, ACTBL2, SLC2A4, FES, DOK7,
POPDC3, DCDC2, FRY, APBB1IP, CHAC1, DIO2, RAP1GAP2, COL4A3, TBXA2R, PARD3B, CRISPLD1, PLD5, PTGER1, SLC47A2, SEMA3D, LY6D, ADM2, AGT, RGS7, CCL26, TLR6, APCDD1, TMEM154, LRP1B, NTRK3,
CREB3L1, PDIA2, EGFL6, INMT, STC1, GALNT17, KMO, AQP5, ADAMTSL1, PLEKHG4, ESRP1, KCTD16, GNG4, EFCAB5, CDKN1C, GPAT3, SERPINF1, TIMP3, AFF3, SYNPO2L, PCDHGA8, ZNF114, DOC2B, SFRP1, SMAD6,
PRKCG, FGD3, SLC6A11, S100A1, PRRT2, CDK5R2, TMPRSS2, SLC7A7, INPP5D, CSMD2, KLK11, DACH1, ABLIM3, WDR86, ERC2, FGFR3, CDCP1, CCDC121, NGFR, PLAC8, AQP3, GPR160, COL9A2, GFRA2, IL1A,
CD74, IGFN1, PROM1, MMP2, SNAI2, LUZP2, PARM1, C1S, GATA5, SMPX, CXCL3, CHRNA7, EPHB3, PROC, ZNF280A, SCN9A, PMAIP1, TFPI, CFTR, COL23A1, TECTA, KCNH1, ITGA9, C1orf116, PLEK2,
PDE5A, PCDH18, SLC9A9, IL1R1, DUSP19, PADI2, NRG1, MPPED2, THBS2, RHBDL1, ELMO1, SLC1A3, RARRES2, LCN2, IVL, SDK1, SUSD3, SLC7A14, RGS5, SCTR, APCDD1L, FLG, BAIAP3, SNAI1, APOBEC3G,
RGMB, KIF26A, CDH11, GNG2, S100A3, KCND1, FGF18, SAMD11, HLF, S100A16, SNCB, HBQ1, OXER1, SLC25A21, GPT, HS6ST3, STX1A, CTNND2, NOG, CRABP2, ZNF702P, SCUBE1, KRT15, CNR1, ROPN1L,
AGBL4, GABRA1, LMO2, GRB14, TYMP, ANGPTL4, LYPD6, HCN4, MED12L, PELI2, CNTN6, PPP1R16B, TMEM156, CCBE1, STXBP6, GFAP, HPD, ATP2A1, TOX, COL4A4, RAMP1, IQGAP2, KLHL30, KCNMB3, DPP10
